Gene set: CPC006 WSUDLCL2 6H-pi 103 hydrochloride-11.1
Species: Homo sapiens
Database: Enrichr library LINCS L1000 Chem Pert
Set type: genes differentially expressed after treatment with a drug or compound
Resource: https://clue.io/

Up-regulated or higher (65):
ACSBG1, ADIPOR2, AGER, AICDA, AK2, ALG12, ANGPT2, ANKRD2, APOBEC3A, APOOL, ARHGAP33, ASB8, BAHCC1, BCAR3, BEND5, BPIFA1, BRD3OS, C1QA, C1QB, CA14, CAPN1, CAST, CCND2, CD36, CD74,
CDC14B, CGREF1, CLOCK, COL19A1, DENR, EI24, ENPP1, EPHX2, ERG28, EXOSC4, FBXO9, FOXO3, GOLGB1, GPER1, GRM4, H3C3, HESX1, IER3, INPP5D, IPO9, ITGB1BP1, KAZN, LETM1, MTCL1, NOS3,
NPRL2, NR0B2, NR3C1, NR3C2, NUCB2, PDE4DIP, PPIL2, PXN, RAB11FIP2, TACC2, TGFB2, TNFAIP8, TWF2, YBX3, ZNF512B

Down-regulated or lower (67):
ADAMTS8, AJAP1, ANKRA2, APRT, AQP1, ATP2B4, BATF, BLMH, BMP2K, BNIP3, CABIN1, CDC20, CEBPZ, CENPS, CEP290, CIB2, COASY, COBLL1, CORIN, CORO1A, CPNE6, CSGALNACT2, CYP3A43, DDX6, DNAH9,
DNAJC22, DNTTIP2, DOC2B, DOCK6, DOHH, DPP6, DSG2, DYNLL1, EEF1D, EGFL6, EMC1, EPRS1, FPGS, GAR1, GDI2, GOSR1, GZMB, HSPH1, JUN, MAIP1, MBD3, MELK, MRPS2, NQO2, PIK3C3,
PRLH, PTPRC, PTPRK, RASSF2, RFX5, RIGI, SFN, ST3GAL5, STX1A, TIMM9, ZNF783, ZNHIT2, ZNHIT6, ZSCAN18, ZSCAN5A, ZSWIM1, ZWILCH
